# XAV 939

Organism: Homo sapiens
Source: Harmonizome dataset DeepCoverMOA Drug Mechanisms of Action
Set type: drug perturbation
Association: gene-small molecule associations by differential expression of gene following small molecule perturbation
Measurement: protein expression by mass spectrometry

High expression (99):
- TNKS2 (tankyrase 2)
- BLZF1 (basic leucine zipper nuclear factor 1)
- TNKS (tankyrase)
- AMOTL1 (angiomotin like 1)
- AMOT (angiomotin)
- AMOTL2 (angiomotin like 2)
- SH3BP5 (SH3 domain binding protein 5)
- CASC3 (CASC3 exon junction complex subunit)
- CTNND2 (catenin delta 2)
- GREB1 (growth regulating estrogen receptor binding 1)
- HAS3 (hyaluronan synthase 3)
- ADGRF1 (adhesion G protein-coupled receptor F1)
- ZNF180 (zinc finger protein 180)
- ALDH1A3 (aldehyde dehydrogenase 1 family member A3)
- PLA2G12A (phospholipase A2 group XIIA)
- COQ5 (coenzyme Q5, methyltransferase)
- OTUB2 (OTU deubiquitinase, ubiquitin aldehyde binding 2)
- SATB2 (SATB homeobox 2)
- HPCAL1 (hippocalcin like 1)
- CHST15 (carbohydrate sulfotransferase 15)
- YAF2 (YY1 associated factor 2)
- TPM4 (tropomyosin 4)
- ZNF444 (zinc finger protein 444)
- PLAUR (plasminogen activator, urokinase receptor)
- SMAD3 (SMAD family member 3)
- CREG1 (cellular repressor of E1A stimulated genes 1)
- PYGM (glycogen phosphorylase, muscle associated)
- NT5E (5'-nucleotidase ecto)
- BCOR (BCL6 corepressor)
- MED12L (mediator complex subunit 12L)
- WDR20 (WD repeat domain 20)
- AXIN1 (axin 1)
- PNPLA6 (patatin like domain 6, lysophospholipase)
- COMMD8 (COMM domain containing 8)
- ALDH1A2 (aldehyde dehydrogenase 1 family member A2)
- SPIN4 (spindlin family member 4)
- ETV5 (ETS variant transcription factor 5)
- ERRFI1 (ERBB receptor feedback inhibitor 1)
- EPB41L1 (erythrocyte membrane protein band 4.1 like 1)
- WNT16 (Wnt family member 16)
- GATC (glutamyl-tRNA amidotransferase subunit C)
- RASSF8 (Ras association domain family member 8)
- EREG (epiregulin)
- TPM2 (tropomyosin 2)
- IRF2BPL (interferon regulatory factor 2 binding protein like)
- TSC22D2 (TSC22 domain family member 2)
- MT2A (metallothionein 2A)
- CORO2B (coronin 2B)
- NRP1 (neuropilin 1)
- HS6ST1 (heparan sulfate 6-O-sulfotransferase 1)
- PRAG1 (PEAK1 related, kinase-activating pseudokinase 1)
- PNPO (pyridoxamine 5'-phosphate oxidase)
- ZNF714 (zinc finger protein 714)
- C9orf40 (chromosome 9 open reading frame 40)
- DNAJC5 (DnaJ heat shock protein family (Hsp40) member C5)
- ANKRD10 (ankyrin repeat domain 10)
- FLII (FLII actin remodeling protein)
- SLC25A36 (solute carrier family 25 member 36)
- TEAD1 (TEA domain transcription factor 1)
- KIF1B (kinesin family member 1B)
- GLCCI1 (glucocorticoid induced 1)
- ICMT (isoprenylcysteine carboxyl methyltransferase)
- CDC37L1 (cell division cycle 37 like 1, HSP90 cochaperone)
- ZNF275 (zinc finger protein 275)
- LAMA3 (laminin subunit alpha 3)
- TMEM87B (transmembrane protein 87B)
- GPAT3 (glycerol-3-phosphate acyltransferase 3)
- COA4 (cytochrome c oxidase assembly factor 4 homolog)
- MAP3K9 (mitogen-activated protein kinase kinase kinase 9)
- WASF3 (WASP family member 3)
- MAGEA6 (MAGE family member A6)
- RNF19A (ring finger protein 19A, RBR E3 ubiquitin protein ligase)
- SEMA4B (semaphorin 4B)
- JOSD1 (Josephin domain containing 1)
- BHLHE40 (basic helix-loop-helix family member e40)
- CTTN (cortactin)
- ANAPC11 (anaphase promoting complex subunit 11)
- POLR1H (RNA polymerase I subunit H)
- NAPB (NSF attachment protein beta)
- DHRS3 (dehydrogenase/reductase 3)
- PIP4P2 (phosphatidylinositol-4,5-bisphosphate 4-phosphatase 2)
- DUSP4 (dual specificity phosphatase 4)
- GCH1 (GTP cyclohydrolase 1)
- COL17A1 (collagen type XVII alpha 1 chain)
- ZFP1 (ZFP1 zinc finger protein)
- ZNF503 (zinc finger protein 503)
- RBM3 (RNA binding motif protein 3)
- NTSR1 (neurotensin receptor 1)
- KLF2 (KLF transcription factor 2)
- TSTD1 (thiosulfate sulfurtransferase like domain containing 1)
- ZNF428 (zinc finger protein 428)
- AKAP6 (A-kinase anchoring protein 6)
- ATP9A (ATPase phospholipid transporting 9A)
- DSC2 (desmocollin 2)
- PPIE (peptidylprolyl isomerase E)
- TERF1 (telomeric repeat binding factor 1)
- XTBD1 (XRN2 binding domain containing 1)
- DPY19L2 (dpy-19 like 2)
- CD58 (CD58 molecule)

Low expression (99):
DNAH12, SEMG1, SBSN, AZGP1, VAV1, SYN2, HSP90AB3P, PIP, H2AC18, C6orf62, AHR, CLTB, ABCA7, FGG, SYTL2, PHC1, ADM, C4BPA, TMEM177, B2M, ATP9B, FHIT, ZBTB3, STARD4, FAT4,
CCDC102A, RNFT2, DES, HAL, HMGCR, SRD5A3, ACTBL2, FGB, ZC3H6, ZNF777, ZNF623, FN1, TYSND1, ZIC2, NCKAP5L, FBXL2, PDIK1L, TMEM131L, TNFSF9, CASP10, ZNF548, ELFN1, L1RE1, SLC2A3, ZNF354A,
ALS2CL, SOX4, ERCC6L2, SYNE3, ZNF267, ZNF263, EIF4EBP1, PRKX, JAG1, MARCHF7, SLC6A6, TMOD2, SRF, ZSCAN5A, DHRS2, ZNF440, FBXL4, DEPDC5, SERF2, HOXB4, FNIP1, RAD51B, CDC42SE2, SNX15, MBOAT1,
KDELR2, ATP6V1F, CC2D2A, JMJD4, PRR3, ZNF485, EVI5L, ZFP64, SPOPL, PBX3, LENG9, HROB, SH2D5, DUSP6, EEF2KMT, SCARA3, PPP2R5C, AUNIP, MIEF1, FGFR4, HBA1, ELOF1, NDFIP1, PET100

Link: https://pubchem.ncbi.nlm.nih.gov/compound/135418940
